MGS450 Human left ventricle viral cardiomyopathy v healthy GSE1145
Homo sapiens, Enrichr library SysMyo Muscle Gene Sets

Study: GSE1145
Set type: genes differentially expressed in disease samples or models against controls
Resource: http://sys-myo.rhcloud.com/

Down-regulated or lower (225):
A4GALT, AC005306.3, AC007967.3, AC008753.4, AC015936.3, AC026271.5, ACTR1A, ADGRD2, ADGRE5, ADRM1, AHCTF1, AKAP8, AKT2, AL590762.11, ALG12, ANKRD52, APBB1, APOL2, ARHGEF17, ARHGEF19, ARMC5, ATAD3A, ATG16L1, ATP1A1, ATP1B3,
ATP6V1F, ATXN7L3, B9D2, BAG6, BAIAP2L2, BBC3, C6orf47, CACNA1C, CAMSAP1, CAPN1, CDRT15L2, CELF3, CENPB, CES4A, CHD8, CHMP1A, CIZ1, CLEC16A, CLSTN3, COLGALT1, COPG1, CREBBP, CTD-2619J13.27, CTNNBL1, CYP11B2,
DEDD, DES, DHX16, DNAJC5, DNM2, DOHH, DUOXA2, DUS1L, E4F1, ECE1, EFTUD2, EIF2B4, EPHB4, EPN1, FADD, FAM110D, FAM168B, FAM193A, FARSA, FLII, FLNA, FLNC, FOXO4, FXR2, GCC2-AS1,
GCN1, GGA1, GK, GPC1, GRIPAP1, HDGF, HERC2P10, HMGA1P4, HNRNPAB, HNRNPCL1, HUWE1, IL34, ILRUN, INAFM1, ING1, INTS5, ITGA7, JMJD6, KANK2, KIFC3, LAMA5, LCAT, LEMD2, LHB, LIPE,
LMNA, LRP10, LRWD1, LYPLA2, MAP2K7, MAP3K6, MCM3AP, MEF2D, MLLT1, MOGS, MRPL28, MVP, NACC1, NACC2, NCAM1, NCLN, NCOR2, NEAT1, NIBAN2, NOP9, NR1H2, NRBP1, NUDC, OGDH, OTUB1,
PARD3, PCSK7, PDGFRB, PFKL, PHETA1, PHRF1, PKD1, PLEC, PLEKHA4, PLEKHH3, PLEKHM2, PLXNB1, POLG, POPDC2, POU6F1, PPFIA3, PPP1R12C, PQBP1, PRORY, PRRC2A, PTOV1-AS2, PWWP2B, RABGGTA, RAMP1, RANBP3,
RBPMS2, RCOR2, RETN, RHBDF2, RIC8A, RN7SL301P, RNF126, RNF26, RP11-285F7.2, RP11-363E6.3, RP11-400F19.6, RPS3, RPS6KB2, RTCB, SAFB, SAFB2, SEC16A, SELENOO, SETD1A, SETD5, SHARPIN, SHISA4, SIX5, SLC10A3, SLC1A4,
SLC25A25, SLC25A28, SLC25A44, SLC38A10, SLC39A7, SLC49A3, SLC4A2, SNAPC2, SNHG16, SNRNP70, SPRED3, SPRYD3, SPTB, SRF, SSC4D, SSRP1, STK35, SUN2, SUPT6H, TAOK2, TBKBP1, TESK1, TGM2, THAP3, TLCD3B,
TMEM115, TMEM259, TMIGD2, TMOD1, TNFSF9, TNS2-AS1, TOM1, TRABD, TRIM8, TTN, TUBA1B, TUBB, TUBB4B, UBE2J2, UGGT1, USP5, VAC14, WDR1, WDR6, YKT6, ZBTB22, ZBTB42, ZBTB43, ZNF316, ZSWIM8
